Organism: Homo sapiens
Source: Harmonizome dataset LINCS L1000 CMAP CRISPR Knockout Consensus Signatures
Set type: gene perturbation
Association: gene-gene associations by differential expression of gene A following perturbation of gene B
Measurement: gene expression by L1000 assay

Increased expression (241):
CXCL14, RPA3, CA2, CLC, FGFR3, IGFBP5, CDCA4, NRN1, PRDX2, GNAS, ADO, NTRK2, TFF3, RNASE1, DCXR, PLK1, LIG1, ADIRF, SORL1, HMGB3, SLC2A4RG, HBB, HOPX, NTS, FBXO11,
AQP1, CASP10, LSM5, GUSBP3, MYBL1, PRKD3, TSPAN13, CCNF, PLAT, ADM, IL13RA2, FKBP11, NRGN, ACAT2, NES, PRR5L, HAT1, TCF4, DEFA4, ZFP36L2, GINS2, HELLS, GAL, ST6GAL1, IGFBP2,
PCSK1, MGP, ADORA2B, NDN, APOD, MPO, MDFIC, SAMSN1, DDX3Y, METRN, SCGB1D2, DLK1, SCGB2A2, SERPINE2, PSMD10, AQP4, GINS1, MEN1, FABP1, AUTS2, ANO1, SEL1L3, MSN, SFTPB, TMT1A,
TDP1, RBM34, NPRL2, SFRP1, DHFR, EIF1AY, LYPLA1, SLC6A8, LAMP5, TGFBR3, RAPGEF5, SLC2A5, ATP10B, COPS7A, KDM5D, MS4A3, RPS6KA2, RFNG, MSX1, UBR7, PRUNE2, IFITM1, CDKN1B, TUBB2B, SPC25,
CEACAM1, TPBG, LAGE3, KIF20A, HADHA, HOXC6, RBBP8, PTCH1, ADAT1, CDCA3, OLFM1, TFDP1, CPA3, TMEM47, AMZ2, CRYBG1, KLRB1, FBXO5, IGFBP4, TMEM255A, CFI, OIP5, MAB21L2, HDAC6, FOXM1,
RAD51AP1, KANK1, FEZ1, POLE2, DLGAP5, SPARC, TIMP4, POU2AF1, RCN2, MT1M, CEACAM5, SCD, SFTPA2, DNAJA3, KIF15, ABCA8, ID2, PRAME, FANCG, GRHPR, NUDT21, RNASEH2A, PDCD4, JCHAIN, PRIM1,
NCAN, NDUFB6, ALPL, AKR7A2, ALDH1A2, STOML2, PKP1, CNR1, COLEC12, SERPINA3, HOXC10, NEDD9, ANXA6, CSPG5, SCRG1, CD48, S1PR1, HPF1, LBR, SRGN, VPS28, DYNLT1, HNRNPAB, CHEK1, PTHLH,
BIRC5, PEG10, PIGB, LMO3, PDGFRA, IMPDH2, FTO, IKBKE, MT1E, CDC20, FKBP14, SAP30, PPARG, PBK, ELANE, MELK, PTPRD, SERPINA6, PSMC3IP, CEACAM8, FOXF1, RHOBTB3, CETN3, STK17A, JADE2,
GGH, RMI1, GATAD2A, MTHFD1, KIF23, LAPTM5, ZW10, ARL3, NME4, HSPA13, CCL4, USP9Y, SLC25A15, KCNJ16, NEMP1, CRYZ, LMNB1, GYPC, CEBPA, MEOX2, IRX5, SLC26A2, NCAPG2, CYP4A11, FMO2,
SHCBP1, DEFA5, VBP1, MAOA, PPP2R2B, CYTIP, RGS1, CD320, UGT2B17, RASSF2, LPXN, GINS3, GAP43, GPR171, ISYNA1, C9orf40

Decreased expression (233):
HSPA1A, HSPB1, HMGCS1, CFB, CRYAB, MX1, CDKN1A, CKM, NRCAM, TFPI2, YBX3, CD55, PERP, HERC6, TNNC2, TM4SF1, KYNU, ACTA1, LCN2, COQ8A, KLHL41, TTN, KRT14, IRS2, S100P,
TNNT1, MB, KLK11, IFI6, JUNB, INPP4B, MVP, ATF3, TGFBI, ROBO1, TPD52L1, GPX3, MYL1, ANXA3, CXCL10, ALDH1A1, AZGP1, HSPB8, BIK, PCP4, PLK2, SVIL, IFI27, TNNC1, SLN,
ASS1, LAMB1, PARP12, IL32, EVI2A, TYMP, SERPINB2, IFIT1, CPVL, CHAC1, TENT5A, RTN2, S100A8, SGCE, IFIH1, ISG20, SMPDL3A, STK26, SERPINB1, GNG11, QPCT, GBP2, LPIN1, COCH, HSPA6,
NEU1, MYL2, DEPTOR, DES, CLU, IFI44, IFRD1, MYBPC1, ISG15, PUF60, RND3, GADD45A, OSBPL10, CNPY3, COL15A1, IFI44L, TAP1, PSAP, DNAJB2, PPP1R15A, FOSB, CLEC4A, USP18, MYOT, CD163,
PDZK1IP1, ARHGEF3, DEPP1, DSP, FHL2, TIPARP, PLXND1, MYL11, PEG3, PRSS23, NUPR1, POLDIP2, KRT8, PLXNB2, LTF, DACT1, SMPX, ADAMTS1, CTSA, H2BC5, SLC38A1, PSMB8, VLDLR, HSPH1, DCN,
VNN1, RELB, TNFSF10, TBC1D8, CAPG, CDC34, THBD, PLCB1, IFIT3, CXCL11, SPINT2, PAK1, CYP1B1, CHMP4A, DHRS2, FGG, GABRP, GRN, PDHX, KRT7, SRD5A1, C3, BASP1, PHYH, SMC1A,
SMARCD3, CD14, UCP2, TNFAIP2, H2BC12, MLLT11, MX2, L1CAM, PPL, SLPI, MMP7, ATP2A1, TNNI2, KLF6, LIMK2, HS2ST1, CCN2, ANKRD28, C1S, TSPAN4, CCN3, GPRC5A, HDAC9, LYZ, AREG,
PTPRM, SERPINB8, SIK1, LXN, DNAJC12, GPR137B, NAMPT, TNFRSF21, SOD2, STAT1, ENO3, TNIP1, LGALS2, IER5, CHPT1, PDZRN3, H1-2, DNM1L, DPP4, TCIRG1, THBS1, MYOF, RHOF, SINHCAF, CHGB,
ACSL1, EGR1, TES, MNAT1, SQLE, CD9, OSR2, PLA2G2A, TUBB2A, CLEC7A, CSRP3, DNAJB1, SLC2A6, EXT1, CKMT2, REEP5, ECM1, SQSTM1, GCNT3, DDX60, LRRC8D, MYH3, CSTA, TNFRSF10B, IRS1,
DCT, S100A4, RCAN2, TACC2, THBS4, PRNP, KRT16, AACS

Set: SLC23A2
solute carrier family 23 (ascorbic acid transporter), member 2. The absorption of vitamin C into the body and its distribution to organs requires two sodium-dependent vitamin C transporters. This gene encodes one of the two required transporters and the encoded protein accounts for tissue-specific uptake of vitamin C. Previously, this gene had an official symbol of SLC23A1. [provided by RefSeq, Jul 2008] (NCBI Entrez Gene Database, 9962)
Link: https://ncbi.nlm.nih.gov/gene/9962
